Gene list: AA-19-EX72_10uM
Species: Homo sapiens
Database: Harmonizome dataset NIBR DRUG-seq U2OS MoA Box Gene Expression Profiles
Description: Dose=10uM, (Z)-3,5-Diamino-6-chloro-N-((R)-4-(3-(4-((S)-2,3-dihydroxypropoxy)phenyl)propyl)imidazolidin-2-ylidene)pyrazine-2-carboxamide targeting SCNN1A (Novartis, 59334199)
Link: https://pubchem.ncbi.nlm.nih.gov/compound/59334199
Set type: drug perturbation
Association: gene-drug perturbation associations by differential expression of gene following drug perturbation
Measurement: gene expression by RNA-seq

Increased expression (6):
- CCT7 (chaperonin containing TCP1 subunit 7)
- HMGA1 (high mobility group AT-hook 1)
- TGM2 (transglutaminase 2)
- SERP1 (stress associated endoplasmic reticulum protein 1)
- EIF5AL1 (eukaryotic translation initiation factor 5A like 1)
- VAPA (VAMP associated protein A)

Decreased expression (12):
- MAGED1 (MAGE family member D1)
- ANXA2 (annexin A2)
- STMN1 (stathmin 1)
- CTSL (cathepsin L)
- FTH1 (ferritin heavy chain 1)
- S100A10 (S100 calcium binding protein A10)
- PTP4A3 (protein tyrosine phosphatase 4A3)
- TYMS (thymidylate synthetase)
- C1orf21 (chromosome 1 open reading frame 21)
- CRYAB (crystallin alpha B)
- LBR (lamin B receptor)
- RPS27L (ribosomal protein S27 like)
